Gene set: CPC012 PC3 6H-BRD-A43155244-10.0
Species: Homo sapiens
Database: Enrichr library LINCS L1000 Chem Pert
Set type: genes differentially expressed after treatment with a drug or compound
Resource: https://clue.io/

Up-regulated or higher (98):
GRK6, CLEC16A, CD44, CALM3, DMAC2, HSPH1, DVL1, NFIB, TMEM97, MAP2K2, RFX1, AKAP9, CALCRL, POU5F1P4, BTD, POLG2, CCND2, ANGEL2, ODR4, MAN2B1, INKA2, NR0B2, NCR3, ZZEF1, ARID4B,
PRCP, ABI2, HFE, C21orf91, RITA1, IFI44L, TAF1A, MPIG6B, APOE, ZNF512B, FOXC2, WSB2, CCL25, NREP, IGF2R, HNF4G, DCLK1, ATP2C1, HHLA1, NR0B1, UBQLN2, CCR1, C5, DAP, PLXNA1,
AKAP8L, CYP2R1, RAD50, ALG12, BSPRY, HSP90B1, PTMA, UBE3B, PTBP2, MAP3K7CL, TGFB2, PHGDH, DTL, GYG2, CENPC, CFH, NBR1, ADH5, FAM168B, CEP104, SMC1A, PTK2B, ALDH18A1, CCL17, OR10H2,
MELK, FABP5, C11orf71, DICER1, MSX1, AAK1, EPOR, BAZ2A, LAMC3, CCDC59, HOMER2, WNT7A, VWA7, ERG, MTMR7, ELAC2, ZNF586, FNBP1, AURKA, P4HA2, SPPL2B, EML3, PLXDC1

Down-regulated or lower (86):
ACO2 ADRB3 AKT1 ALOX5AP AMACR APC2 AQP1 ARID5B ARPC2 ASAP2 ASB1 ASMT ATF1 ATP11A ATP12A ATP2B1 B4GALT4 BAHCC1 BBS10 BHLHE40 BICD2 BMP3 BNIP3L C10orf95 CAD
CALM1 CARMIL1 CCDC33 CCDC40 CCL18 CCL5 CD46 CDKN2D CDT1 CEP85 CLDN7 COPB2 CROCCP3 DAXX DCAF6 DCP1A DCPS DDX3X DHRS2 DICER1 DLEC1 DNASE1L1 DPYD DRAM1 EBP
EGFR EHMT1 FERMT2 FMO2 FOXF1 GATA2 GFAP GGA2 HBP1 HCN2 HNRNPH3 HTR3A KIF14 LPGAT1 LSM14A LSR MAPKAPK2 MFSD1 MST1R NALF2 NFKBIE NOP14-AS1 NOS3 NRAS NRF1
NRSN2 OR2B2 OXA1L PAX8 PCM1 PDE4DIP PPP2R5D RFX5 SH3BP5 TLE6 USP6NL
